CPC014 SKB 24H-BRD-K09186807-10.0
Homo sapiens, Enrichr library LINCS L1000 Chem Pert

Set type: genes differentially expressed after treatment with a drug or compound
Resource: https://clue.io/

Up-regulated or higher (45):
COMT, TOR1AIP1, AKR1C1, CASP6, HAVCR1, GNL3L, ATP6V0E1, NPBWR2, NOL3, EPRS1, MAGOHB, DTNA, EI24, AP2B1, DDR2, IFNGR1, NOP14-AS1, RNF34, SLC25A46, KCND3, INVS, ZNF813, HESX1, RASGRF1, APOOL,
CD58, CDK13, CDH2, ADAMTS2, ZNF816, GNAI2, CCNA1, EHD1, GPATCH8, ARIH1, C1orf54, HSPA1L, DPT, KIAA0753, AHNAK, DENR, CPOX, GCAT, ATXN7L1, ZNF814

Down-regulated or lower (36):
GUCY1A2 NPHS2 NPHS1 AURKA EAF2 CDC14B ACSBG1 ASB8 NR4A3 EPAS1 ATG4A STAT5B NRG1 APMAP CACNA1I PRRC2C MAOB ENPP1 GORASP2 CNOT6 EPS8L1 EFCAB11 ADGRE5 AP1M2 APOA1
STUM BAD KCNA2 KLHL20 CRIPT GAPDH CTTN BTD FGA NR3C1 TNFRSF9
